Organism: Homo sapiens
Source: Harmonizome dataset CMAP Signatures of Differentially Expressed Genes for Small Molecules
Set type: small molecule perturbation
Association: gene-small molecule associations by differential expression of gene following small molecule perturbation
Measurement: gene expression by microarray

Increased expression (98):
- MUC5B (mucin 5B, oligomeric mucus/gel-forming)
- ZNF205 (zinc finger protein 205)
- ZNF8 (zinc finger protein 8)
- PIDD1 (p53-induced death domain protein 1)
- EML2 (EMAP like 2)
- MBD3 (methyl-CpG binding domain protein 3)
- ZNF609 (zinc finger protein 609)
- PPFIA3 (PPFI scaffold protein A3)
- TRPV1 (transient receptor potential cation channel subfamily V member 1)
- FUT4 (fucosyltransferase 4)
- PPP4R3A (protein phosphatase 4 regulatory subunit 3A)
- TRAPPC14 (trafficking protein particle complex subunit 14)
- PLEKHO2 (pleckstrin homology domain containing O2)
- CA4 (carbonic anhydrase 4)
- LRRC40 (leucine rich repeat containing 40)
- CDK12 (cyclin dependent kinase 12)
- DENND2B (DENN domain containing 2B)
- CORO1A (coronin 1A)
- TNFSF9 (TNF superfamily member 9)
- MARK4 (microtubule affinity regulating kinase 4)
- KCNG1 (potassium voltage-gated channel modifier subfamily G member 1)
- SLC2A6 (solute carrier family 2 member 6)
- CLCN7 (Cl-/H+ antiporter 7)
- MUC3B (mucin 3B, cell surface associated)
- PPM1F (protein phosphatase, Mg2+/Mn2+ dependent 1F)
- SUGP1 (SURP and G-patch domain containing 1)
- ZNF701 (zinc finger protein 701)
- APLP1 (amyloid beta precursor like protein 1)
- MSL3 (MSL complex subunit 3)
- SF3A2 (splicing factor 3a subunit 2)
- TNS2 (tensin 2)
- KYAT1 (kynurenine aminotransferase 1)
- LAMP1 (lysosome associated membrane protein 1)
- PAQR6 (progestin and adipoQ receptor family member 6)
- ATG12 (autophagy related 12)
- ATG4B (autophagy related 4B cysteine peptidase)
- PGGHG (protein-glucosylgalactosylhydroxylysine glucosidase)
- ZNF76 (zinc finger protein 76)
- NDE1 (nudE neurodevelopment protein 1)
- INSIG1 (insulin induced gene 1)
- ZBTB22 (zinc finger and BTB domain containing 22)
- PPP3R1 (protein phosphatase 3 regulatory subunit B, alpha)
- CORT (cortistatin)
- PCDH1 (protocadherin 1)
- PCDH9 (protocadherin 9)
- SH2D3A (SH2 domain containing 3A)
- CDK10 (cyclin dependent kinase 10)
- ZNF783 (zinc finger protein 783)
- CD302 (CD302 molecule)
- COL5A1 (collagen type V alpha 1 chain)
- ELOVL4 (ELOVL fatty acid elongase 4)
- RNF43 (ring finger protein 43)
- DHRS2 (dehydrogenase/reductase 2)
- ARFRP1 (ARF related protein 1)
- HDAC7 (histone deacetylase 7)
- FBXL2 (F-box and leucine rich repeat protein 2)
- FBXO2 (F-box protein 2)
- CAVIN1 (caveolae associated protein 1)
- MXD4 (MAX dimerization protein 4)
- LY6D (lymphocyte antigen 6 family member D)
- TTC38 (tetratricopeptide repeat domain 38)
- NPR2 (natriuretic peptide receptor 2)
- WDTC1 (WD and tetratricopeptide repeats 1)
- MAPK8IP3 (mitogen-activated protein kinase 8 interacting protein 3)
- PPP2R1B (protein phosphatase 2 scaffold subunit Abeta)
- WDR4 (WDR4 tRNA N7-guanosine methyltransferase non-catalytic subunit)
- RGS10 (regulator of G protein signaling 10)
- DACH1 (dachshund family transcription factor 1)
- TAFAZZIN (tafazzin, phospholipid-lysophospholipid transacylase)
- TNFRSF10B (TNF receptor superfamily member 10b)
- PTDSS2 (phosphatidylserine synthase 2)
- LOC644450
- SFT2D2 (SFT2 domain containing 2)
- NUDT18 (nudix hydrolase 18)
- CD52 (CD52 molecule)
- CLBA1 (clathrin binding box of aftiphilin containing 1)
- PHLDA1 (pleckstrin homology like domain family A member 1)
- ARHGAP4 (Rho GTPase activating protein 4)
- RIGI (RNA sensor RIG-I)
- TTBK2 (tau tubulin kinase 2)
- ICOSLG (inducible T cell costimulator ligand)
- SAPCD1 (suppressor APC domain containing 1)
- HDLBP (high density lipoprotein binding protein)
- CALM1 (calmodulin 1)
- CTSF (cathepsin F)
- FAM149B1 (family with sequence similarity 149 member B1)
- CA12 (carbonic anhydrase 12)
- DDIT4 (DNA damage inducible transcript 4)
- SREBF2 (sterol regulatory element binding transcription factor 2)
- CFAP410 (cilia and flagella associated protein 410)
- HMGCS1 (3-hydroxy-3-methylglutaryl-CoA synthase 1)
- UNC45A (unc-45 myosin chaperone A)
- BRF1 (BRF1 general transcription factor IIIB subunit)
- ARVCF (ARVCF delta catenin family member)
- SQLE (squalene epoxidase)
- CES2 (carboxylesterase 2)
- BAHCC1 (BAH domain and coiled-coil containing 1)
- SIGLEC8 (sialic acid binding Ig like lectin 8)

Decreased expression (98):
SIDT1, PLEKHM2, OCLN, SNX5, RNF39, HNRNPF, SLC35H1, TNFRSF12A, WDR76, UROS, METTL8, P2RX4, ZFYVE21, PROS1, CHST10, SCYL2, GDE1, ZNF141, TMEM230, AP4M1, PTER, DARS2, PSMC3, DCLRE1A, BCAS4,
EIF2S3, CDC37, NBEAL2, ALDH18A1, GTF3C4, PRRG4, KDM5C, CTSD, ATG7, ASAP1, YIPF5, SGPP1, BRIP1, POLL, RWDD2A, SELENOT, USP21, NEIL3, RGS2, CPAP, FGL1, SLC29A3, SNORA21, DPM2, ZW10,
DBNDD1, POGK, CLCN2, MLF2, MPDU1, PGD, CRIP2, VEGFB, RPP14, ARPC1A, CHST11, MSH2, PCBD1, SH3GLB2, GDAP1, H2AC15, PARPBP, PLP2, PLEKHO1, ENO2, BSG, TBL1XR1, AKTIP, COMMD10, PCBP1,
IREB2, TMEM254, UBE2M, ERO1A, ATAD2, C21orf91, KLHDC3, QTRT1, FSTL3, EXOSC5, DOCK1, IKZF5, OSGEPL1, RHOC, ERCC8, DUSP9, CYB5R4, ZNF510, MGAT4B, DAP, B3GNT2, NMD3, OAS3

Gene set: PHA-00665752-6578
